Gene list: EIF2A
Species: Homo sapiens
Database: Enrichr library LINCS L1000 CRISPR KO Consensus Sigs
Set type: genes differentially expressed after knockdown, knockout, mutation or overexpression of the named gene
Resource: https://maayanlab.cloud/sigcom-lincs/#/Download

Up-regulated or higher (241):
ABCA2 ABHD4 ABLIM1 ACP2 ACSM3 ACTB ADGRE1 AKT3 ALDH1A1 ANAPC2 ANKRD28 ANO1 AP3D1 ARHGAP29 ARHGEF12 ARHGEF40 ASCL1 ASRGL1 ATP2A3 BASP1 BDNF BEX3 BSG C2CD5 CAB39
CALB2 CCDC47 CD70 CD84 CDC45 CDH13 CDK5RAP3 CEBPZ CENPB CEP55 CFP CILP CIT CLGN COL2A1 COLEC11 CPS1 CPSF1 CREB3L2 CSF3R CXCL14 CXCL9 DAZAP1 DDX11 DDX3X
DGKZ DLC1 DLK1 DNAJA3 DOCK9 DPAGT1 DPYD DPYSL3 DUSP7 E2F2 ECE1 EFHD2 EIF1AX EIF2S3 ELOVL5 EML3 ENPEP ERG EXT1 F12 FAM120A FASN FBXW12 FSTL1 FUBP3
FZD6 GANAB GAREM1 GATAD2A GGA1 GLS GMCL1 GNA11 GNG11 GOLGA8A GPAA1 GSTP1 GTSE1 GUCY1A1 HAL HAUS2 HDAC4 HIP1R HMBOX1 HMG20B HMGN3 HNRNPA2B1 HNRNPU HOXC6 IARS2
IGF2BP3 IKBKE IKZF1 ISYNA1 ITGA8 JADE1 JAM3 KCNJ16 KDM5C KIF18B KPNB1 LAPTM4B LGALS1 LMNB2 LOXL2 LUC7L3 MAGEA12 MAGEA3 MAGEA6 MAN2C1 MAP2K2 MAP3K5 MAP7 MAPK8IP3 MAZ
MBOAT7 MNAT1 MTMR11 MYB MYBL1 MYOF NACC2 NAV2 NBEA NBPF10 NELFB NNMT NOC2L NOTCH2 NOTCH2NLA NPDC1 NPIPA1 NPR3 NPTX2 NQO1 NR2F2 NRCAM NTS NUP93 OSBPL10
OXA1L PBX3 PCDH9 PDGFD PDGFRA PDZD2 PEG10 PHACTR2 PIEZO1 PLAGL1 PLCB3 PLPP2 PLXDC1 PLXNC1 PPM1H PRKAR1A PRKCSH PRR11 PRR7 PRRC2A PRRC2B RB1 RGS5 ROBO1 RPL36
RPN2 RUFY3 SAFB2 SASH1 SCAMP4 SCD SCRIB SFRP1 SLC25A13 SLC25A6 SLC29A1 SLC38A1 SLC4A2 SLC6A3 SLC75A1 SLC7A1 SLIT2 SMC1A SNTB2 SOD3 SOX10 SPINK2 SPOCK1 SQLE SRC
SRM SRRM2 STS STXBP1 SUPV3L1 TAC1 TAF15 TAGLN TBC1D12 TBX3 TCEAL9 TEX261 TGFBRAP1 TIMM13 TIMP1 TKT TM9SF3 TMEM63A TNFAIP2 TNIK TPCN1 TPD52 TPM1 TRIM14 TSPO
TSPYL4 TXLNA UAP1L1 UBA1 UBE2M UPF3A URM1 VWF WASHC4 WDTC1 ZBTB18 ZMIZ1 ZNF160 ZNF512B ZNF589 ZRSR2

Down-regulated or lower (247):
ABHD6, ABI1, ACOT13, ACOX2, ACSF2, ADH1B, ADI1, AGT, AGTR1, AK4, ALDH5A1, ALOX5, ALOX5AP, AQP1, AQP9, ASS1, ATF3, AZGP1, B3GNT2, BANK1, BCHE, BCL2A1, BEX1, BEX4, BID,
BIRC2, BIRC3, BLNK, BLVRB, BPHL, BTG3, CA2, CA4, CAMK2N1, CAPG, CCL18, CCL4, CCNB1, CD14, CD69, CD9, CDC37L1, CDC42, CDH1, CDK14, CDKN1A, CEACAM1, CEACAM6, CEMIP, CETN2,
CFB, CFI, CH25H, CHI3L1, CLCA4, CLDN4, CLDN7, CLDN8, CLEC5A, CLIC5, COPZ2, COX7A1, CP, CRABP1, CRABP2, CRYAB, CSRP2, CST7, CSTA, CTSG, CTSH, CXADR, CXCL13, CXCL8, CYB5A,
CYP4B1, DAXX, DCN, DCTN3, DCUN1D1, DDAH2, DDX3Y, DEFA4, DENND1B, DES, DHRS9, DIO1, DIPK1A, DMAC2L, DNAJB9, DOK5, DSP, EGFL6, EGR2, EGR3, EHF, EIF1AY, ELF3, EMP1, EMX2,
ENPP2, EPCAM, ETHE1, F13A1, F8, FAM107A, FBLN1, FCER1G, FCGBP, FOLR1, FRS2, FXYD3, GALNT12, GDI2, GJA1, GLUL, GMFG, GPR183, GPRC5A, GPX1, GSTA4, GSTO1, HBB, HBD, HBEGF,
HIGD1A, HLA-DQA1, HPGD, HS3ST1, HSPA2, ID3, IFI16, IFI27, IFI44, IFI44L, IFI6, IFIT1, IFITM3, IL1RN, INHBA, IRF7, IRF8, ISG15, IVNS1ABP, KCND3, KDM5D, KRT15, KRT19, LAMP3, LPXN,
LRRC42, LSM1, LTF, MAN1C1, MDK, ME2, MEIS1, MGMT, MMP7, MMP8, MNDA, MOXD1, MRS2, MT1X, MX1, NAMPT, NEBL, NFATC3, NR4A2, NR4A3, NREP, OLFML3, PAGE4, PCLAF, PCNA,
PCP4, PDCD10, PEG3, PIGP, PITPNC1, PLAUR, PLGRKT, PON3, PRR15L, PSMB9, PTGS2, PTPRO, RAB38, RABAC1, RAMP1, RARRES2, RBP4, RCAN1, REEP1, REEP5, RGCC, RGS10, RLN2, RPS4Y1, S100A14,
S100A8, S100A9, S100P, SAMSN1, SAR1B, SAT1, SCEL, SCGB1D2, SCGB2A1, SCGB2A2, SCNN1A, SELENBP1, SELENOP, SELENOT, SERPINB9, SH3BGR, SLC24A3, SLC2A3, SLC43A3, SLPI, SPINK5, SQOR, SRGN, STEAP1, STK17A,
STOM, SUMO3, TACSTD2, TCL1A, TF, TFRC, TGFBI, TGFBR3, THBD, TMEM50B, TNNT1, TPM4, TPST2, TSPAN1, TSPAN13, TUBB2A, TWSG1, TYROBP, USP9Y, WFDC2, YAP1, YPEL5
